Organism: Homo sapiens
Source: Enrichr library LINCS L1000 Chem Pert
Set type: genes differentially expressed after treatment with a drug or compound
Resource: https://clue.io/

Up-regulated or higher (30):
CDK10 AASS ARHGEF10 OTOF CEP104 TALDO1 SNHG20 USP14 BRAP NFX1 ATP6V1E1 BRCA2 ASGR2 APEH IL16 TANC2 EP300 VIPAS39 L1CAM SYNGR3 MLNR AAGAB DAPK1 FOXM1 CLCNKB
MBNL1 ECEL1 GRM1 PTK2B PROS1

Down-regulated or lower (39):
ADM, ANK1, ASMT, ATP2A3, ATP2B1, CANX, CASP10, CCDC33, CCDC40, CCHCR1, CD7, CLCA2, CMA1, CREBBP, DBP, DNAJB2, DRD1, EBP, FLNA, FNDC3A, GGCX, IMPDH1, LSR, MTCL1, NPEPL1,
NR4A3, PIN1, PLA2G4A, POP4, PYGL, REEP4, RETREG2, RPA1, RREB1, SKP1, ST3GAL5, TSC22D3, ZNF821, ZNF862

Gene set: CPC016 MCF7 24H-pd 160170-10.0
